Organism: Homo sapiens
Source: Enrichr library HDSigDB Human 2021
Set type: gene signatures collected for Huntington's disease research
Resource: https://www.hdinhd.org/

Genes (77):
ATP5PO, ATP6V1H, SYT16, PRKCG, ALDOC, UBE2R2, CD44, ASCC3, XRCC5, CLEC2D, OGFRL1, ALS2, LRRN1, CCT8, SV2A, PSAT1, SEC22B, IRF2BP1, TMCC2, UBR7, HNRNPH2, AQP3, LSM4, CLSTN2, POT1,
EPHA7, RFT1, AKAP7, KCNIP4, RCOR1, COPS2, PDCD6, PEG3, RAD1, PAM, OTUD6B, RPS6KA6, TIAM1, CSPP1, PCYOX1, CXCL12, GYG1, ELMO1, RBX1, PCDH8, KCND3, MICAL2, DUSP6, COPRS, TRIM59,
SEPTIN10, NR2F6, GFM2, ELFN1, MICU2, ARL15, KCNIP2, MCF2, TBC1D32, DNAJB6, KCNK1, CAPZB, OGFOD3, UNC79, POLR2A, ATG10, TSG101, GABRA3, TC2N, VPS26B, AGT, PYGO2, SMARCA1, DMWD, PAX6,
MYLK, ZNF207

Gene list: Genes Down-Regulated In Mbnl2 Binding Sites In Hippocampus From Myotonic Dystrophy 2 Patients Vs Healthy Controls GSE68890
Study: GSE68890
